Organism: Homo sapiens
Source: Enrichr library LINCS L1000 Chem Pert
Set type: genes differentially expressed after treatment with a drug or compound
Resource: https://clue.io/

Up-regulated or higher (42):
- CDK2 (cyclin dependent kinase 2)
- CIZ1 (CDKN1A interacting zinc finger protein 1)
- DNAJC9 (DnaJ heat shock protein family (Hsp40) member C9)
- COPS8 (COP9 signalosome subunit 8)
- ABL1 (ABL proto-oncogene 1, non-receptor tyrosine kinase)
- PTPN21 (protein tyrosine phosphatase non-receptor type 21)
- CLPX (caseinolytic mitochondrial matrix peptidase chaperone subunit X)
- RPL39L (ribosomal protein L39 like)
- GNB5 (G protein subunit beta 5)
- CRISP3 (cysteine rich secretory protein 3)
- PTGS1 (prostaglandin-endoperoxide synthase 1)
- CACYBP (calcyclin binding protein)
- ARHGAP28 (Rho GTPase activating protein 28)
- EYA2 (EYA transcriptional coactivator and phosphatase 2)
- NAXD (NAD(P)HX dehydratase)
- ANAPC5 (anaphase promoting complex subunit 5)
- CCL5 (C-C motif chemokine ligand 5)
- MSH6 (mutS homolog 6)
- GPR12 (G protein-coupled receptor 12)
- ANO10 (anoctamin 10)
- PPIG (peptidylprolyl isomerase G)
- CBFA2T2 (CBFA2/RUNX1 partner transcriptional co-repressor 2)
- SMC1A (structural maintenance of chromosomes 1A)
- GMNN (geminin DNA replication inhibitor)
- CRK (CRK proto-oncogene, adaptor protein)
- DLGAP1 (DLG associated protein 1)
- NOTCH1 (notch receptor 1)
- DHRS2 (dehydrogenase/reductase 2)
- CASKIN2 (CASK interacting protein 2)
- DSG2 (desmoglein 2)
- CHRDL1 (chordin like 1)
- EP400 (E1A binding protein p400)
- ELAC2 (elaC ribonuclease Z 2)
- CA12 (carbonic anhydrase 12)
- PTK2B (protein tyrosine kinase 2 beta)
- DLGAP4 (DLG associated protein 4)
- BATF (basic leucine zipper ATF-like transcription factor)
- BEX4 (brain expressed X-linked 4)
- GHR (growth hormone receptor)
- CLTA (clathrin light chain A)
- ZBTB35 (zinc finger and BTB domain containing 35)
- CFAP45 (cilia and flagella associated protein 45)

Down-regulated or lower (39):
HHLA1, MAP4K5, WSB2, ARHGAP19, AP3S2, EPAS1, LYRM1, RNPS1, DTNB, EFCAB11, CEP85, XBP1, EPS8L2, IL27RA, CCKAR, CRBN, CD7, SFN, ANXA11, LAMC3, SPATA6, GDI2, ERG, DRAM1, TIMM9,
CD55, ATP6V1C1, ALDH6A1, DNAH3, CREB1, TSKU, ALG6, CATSPERG, WNT7A, REX1BD, CLSPN, MTCL1, H4C4, CDC42EP1

Gene set: CPC003 HA1E 24H-clomiphene citrate (z,e)-10.0
